Set: PI16
Species: Homo sapiens
Database: Harmonizome dataset LINCS L1000 CMAP CRISPR Knockout Consensus Signatures
Description: peptidase inhibitor 16 (NCBI Entrez Gene Database, 221476)
Link: https://ncbi.nlm.nih.gov/gene/221476
Set type: gene perturbation
Association: gene-gene associations by differential expression of gene A following perturbation of gene B
Measurement: gene expression by L1000 assay

Increased expression (248):
DLK1, SERPINA1, SIRT3, ID1, CST3, SLC24A3, PTCH1, CD320, DHRS2, ITM2A, SLC26A2, MAGEA3, CLU, AKR1C3, TGFBI, FBN2, ABHD4, BASP1, NBL1, GATA2, ABCC4, TIMP1, PRF1, SKP2, ATP9A,
AKR1C2, PFN2, AKR1C1, GRIA2, ZBTB20, AMIGO2, MICAL2, PPM1H, GZMB, LGR5, COL4A5, GALNT1, SNAP25, KRT18, NOTCH2NLA, OLFM4, ANXA3, PDGFC, VAMP1, LRRC17, CADM1, ZIC1, LGALS1, ATP8A1, PHACTR2,
STC2, CCDC92, BEX3, BLTP1, S100A11, XYLT1, AKR7A2, GNA11, DKK1, FZD2, NKG7, TRIO, FCER1G, CACNA2D2, PTGDS, MTCL1, SFRP1, GZMA, MEIS1, DVL1, SLC1A3, SLC75A1, SCARA3, GYG1, SMYD3,
SLC39A6, PAX6, RPS4Y1, MATN2, BTBD1, NDP, ITGAE, MT1M, PFDN4, CRTC3, LRP8, XCL1, PCP4, S100P, FUT8, GZMH, SORD, MYBL1, NID2, ZZEF1, TPSAB1, RHOBTB3, THYN1, CDC20, MXRA7,
ANKRD27, ELAPOR1, KIF5B, ZBTB16, TBC1D16, HDC, HYOU1, FAM162A, CTSZ, RELB, GNLY, CST7, ABCA2, TBX3, CAPRIN2, NR2F1, IL2RB, KRAS, WWC3, GZMK, SMAD7, GPX7, MFAP4, GOLGA8A, BIN1,
TIMP4, LAIR2, TRAPPC4, VTCN1, RPS6KA5, ZNF423, ANPEP, SUSD6, LYZ, LTF, TMT1A, DKFZP586I1420, GALNT7, ESR1, KLRK1, PPARG, C1QB, GPD1L, PRKCZ, ARHGAP5, GALNT2, SLC7A11, PACSIN3, CPB1, CCNB2,
CACNA1A, SOCS5, TSPAN4, PAPSS1, SNX7, MPI, ATMIN, TESC, SMARCA1, SPOCK1, ABHD14A, TFF3, ADO, GLRX2, STEAP3, MAN2A2, LRP1, TIMM22, KIF20A, MCTP2, CDK17, TYROBP, AK1, SLC27A6, MT1F,
TOX, LPAR1, ITGAV, ZBTB18, RPS5, ID2, ASCL1, S100A6, TMEM267, PLBD1, ARMC8, RGS1, ADRB2, ADAM9, MYL1, IGHMBP2, CCP110, CSF2RB, PCSK6, NRIP3, ITK, SCG5, MAD2L1, BTBD3, ABHD3,
ASNS, PPP1R13B, ELN, RAP1GAP, KAZN, DLX5, GSTM3, MB, GCLC, MSX1, TSEN2, CALCA, FUCA1, AFP, OTUD3, ZNF589, COL16A1, CALCB, NAA40, TUBG1, LSM5, SACS, LAMP5, HLTF, CHD7,
SERPINE2, SETD6, NTS, MMP7, MAGEB2, CBS, COL6A2, ENTPD4, PBK, PNKP, AHI1, NECTIN3, SPOCK2, EEF1E1, PCSK1, RERE, MSL2, TMEM165, DYNLL1, LSM6, SNX4, STK39, TMEM41B

Decreased expression (250):
MEF2C, S100A7, TUBB2A, S100A8, KLF6, GRB7, MX1, CA2, S100A9, CXADR, THBS2, LAMP3, CEACAM6, DEFB1, IFIT1, ATF3, KLF4, SDC1, POSTN, CRK, ADH1B, F2RL1, MYO1B, XIC, THBS1,
SPRR1B, CD200, CYB5A, TUBA1A, F12, HSPB1, CCN2, RGCC, DAXX, TOX3, CLCA2, CASP7, BLNK, EGR3, DIPK1A, NVL, ISG20, DNTT, RAB25, AZGP1, CHP1, EMX2, SPON1, YBX3, GRB14,
GJA1, MX2, MCL1, CD52, INAVA, BPHL, PLK1, PAPSS2, PBX3, KCTD12, SHC1, RAB11FIP1, CRABP2, GREM1, CMAHP, RHCG, PTBP3, TNFSF10, AEBP1, IFI44, SWAP70, MAL, LGALS4, IFIH1, CLCA4,
RCAN1, KRT15, RFC2, IFI16, TFAP2C, ACKR3, EFNA1, CSRP2, CLDN7, CLEC2B, EMP1, TMEM45A, OAS2, KLK10, CALML5, ETFB, TNNT1, RSL1D1, RIPK4, AREG, KLK8, CRYBG1, DHRS9, DUSP1, CD36,
CCNA2, CHST15, IFIT3, SERPINB4, ESRP1, PELI1, IRF6, RRM2, HSD11B2, AQP3, SERPINB3, DIO1, EDNRB, DOCK4, FGFR1, ECM1, S100A14, CST6, PDE4B, TSPAN12, MYO5A, MICB, IFI44L, BAMBI, KRT14,
RND3, KLK7, AOX1, SPRR1A, IL1RN, DSC2, NPTX2, PON3, CSTA, AP1S2, NUSAP1, MMP10, SCGB2A2, ATP6V0A4, ACVR1B, HSPA6, KLF11, IFI6, AKAP12, EIF5A, SELL, PTEN, FXYD2, ACOX2, KRT1,
COPA, CLDN8, EZR, FRMD4B, TFPI2, PPL, SORBS2, PAK1, USP18, VCAN, FKBP5, GIMAP4, COG7, THEMIS2, PLIN3, RRAD, EMCN, IVNS1ABP, NCF2, SELE, S100A10, MED6, SLC43A3, EFEMP1, LCP1,
PDZK1IP1, CALML3, FAR2, PODXL, DCN, NID1, HOPX, FBXO28, FBXW7, EHD4, PSAP, SAMHD1, HBEGF, CD93, DNAJA1, GPRC5A, KLK6, QRSL1, COL10A1, VNN1, KMO, ABLIM1, CEACAM5, FKBP1A, BTG1,
NR4A2, PIP, UPB1, POU2AF1, RNF128, EIF2S3, ADM, ST8SIA4, DNAJB9, KRT6A, WDR26, MKI67, CXCL1, FOS, H1-2, IFI27, CEP68, RETREG1, CRIP1, RCBTB2, PRRG4, HLA-DQA1, GUCY1A1, RARRES2, ANKS1B,
FGG, HILPDA, MMRN1, KDR, COXFA4L2, EDN1, SERPINB9, CARHSP1, BFAR, TAGLN2, UBE2G2, UGT2B15, LORICRIN, LAT2, KLF2, SCEL, KLK5, PMM2, CAST, GATA6, SPRR2B, FKBP4, ADH1C, RBM3, TYRP1
